Set: SUZ12
Organism: Homo sapiens
Source: Harmonizome dataset LINCS L1000 CMAP CRISPR Knockout Consensus Signatures
Set type: gene perturbation
Association: gene-gene associations by differential expression of gene A following perturbation of gene B
Measurement: gene expression by L1000 assay
SUZ12 polycomb repressive complex 2 subunit. This zinc finger gene has been identified at the breakpoints of a recurrent chromosomal translocation reported in endometrial stromal sarcoma. Recombination of these breakpoints results in the fusion of this gene and JAZF1. The protein encoded by this gene contains a zinc finger domain in the C terminus of the coding region. [provided by RefSeq, Jul 2009] (NCBI Entrez Gene Database, 23512)
Link: https://ncbi.nlm.nih.gov/gene/23512

Increased expression (250):
PITX3, CEMIP, TUBB2A, F2RL1, NT5E, TM4SF1, THBS1, GNG11, CAST, IGFBP5, IFI6, BAMBI, S100A8, CXCL8, PLK2, CCL20, TGFBI, TRIB2, BCAT1, MAMLD1, CD55, EMX2, RAI14, TACSTD2, MAFB,
XIC, HTRA1, EIF2S3, RGS4, NAMPT, MYOF, RCBTB2, NNMT, PEG10, PF4, NELL1, WWTR1, SLC12A2, EDN1, LCN2, P3H2, ZIC1, S100A9, CRYBG1, PRKAR2B, PLAAT3, VCL, PLBD1, EFEMP1, MDK,
EIF5A, GPRC5A, CCN2, TFPI2, PI3, CSRP1, GDF15, CSRP2, CD44, EVI2A, BIN1, MAL, COL5A1, CLEC2B, DDX11, LAMB1, NID2, KLK10, STC1, NMU, MFAP3L, YAP1, AKAP12, SSR3, CCNA2,
IL6ST, CFI, SLPI, NPAS2, ID4, ARHGAP6, S100A10, ITGAV, NEDD9, SERPINB2, NRGN, SAMD4A, PPBP, NFIB, CNN3, LGALS1, TPM4, SERPINH1, FERMT2, H2AC6, EGR1, SERPINB8, COL5A2, PRAME, FGFR1,
PLS3, VWF, ENC1, S100A7, MAOB, LRP4, TNC, FABP7, LOXL2, EMP1, TAGLN2, VNN1, RAMP1, SNHG32, FAM171A1, COL6A3, PPP1R3C, MT1F, RPS27L, CDKN1A, GREB1, CLTB, RELB, PPARG, KCTD12,
SPRY2, MX1, CLDN10, RPS6KA2, ARPP19, AHNAK, SLN, BPHL, LAMC1, KLK7, IKZF1, GLIPR1, TPM1, RNASET2, CRYAB, GPRC5B, DOK5, LZTS3, RIN2, ICAM2, EPHA2, TIMP1, DDAH1, ABHD6, TNFRSF12A,
GADD45A, CXCL3, DIP2C, AKR1C3, ANXA1, WWC1, PHF20, MUC5AC, IFI44, RASGRP1, PDZK1IP1, NUTF2, NCALD, BCL3, F2R, TJP2, ABCC1, BBOX1, CNTN1, CA6, IFI44L, ANXA2, LORICRIN, KYNU, ARHGAP29,
IL1B, HIVEP2, NEBL, NDRG1, TIMM9, SNCA, AQP3, PLCB1, TUBB2B, DOCK4, DPP4, CAVIN2, MYO6, H2BC12, DNM1L, IFITM3, SMYD3, CXCL1, GLUD1, ITGB3, HEBP2, ACTN1, POLR2D, SVIL, FABP5,
COLGALT2, PRRG1, MT1H, PCDH9, MT1E, LAMP5, S100A2, CLIC1, CX3CR1, NXN, TIMM22, COBL, EFNB2, CTNND1, GLDC, TRIP6, HSPA1A, CYP46A1, CAV2, STT3A, GFAP, SLIRP, PRKCA, PLIN2, PDZD2,
MMRN1, AOC1, TGFB2, FLNB, ISG15, MGLL, AMOTL2, PRKCI, PLAAT4, ANXA11, GALNT10, CXCR4, PERP, COL4A1, DCLK1, PTPRG, CHST15, ZNF185, FLRT3, FST, LDLR, COXFA4, PLXNA1, SOD2, COG7

Decreased expression (249):
SUZ12 RPS4Y1 CHGB MAP7 PSMD11 CD40 SLC39A6 SNX11 UGDH RARRES2 CA2 KDM5D LTF REEP1 TSPAN13 EIF1AY ADH1B DHX40 SLC37A4 NIT1 RHOT1 KRT19 TOB1 SELENOP DCXR
POLG2 RET CDC20 SLIT2 CANT1 MRPL12 CENPX CBX1 SCGB1D2 DHRS11 UGT2B28 AMZ2 MED13 FMO5 LGALS3BP CRABP2 CDK5RAP3 TRIM37 COIL STK10 TMEM176B KPNB1 IARS2 MED1 UGT2B17
PON3 RGS13 BRCA1 ISL1 CACNA2D2 MPO CEBPA DUT RUFY3 P4HB TUBD1 DPT ENPP2 PIP PCTP TK1 APMAP CHD9 MYH11 BIRC5 TOM1L1 NHERF1 ADH1C PTHLH SNF8
GGNBP2 SLC38A10 CCL19 SCGB2A2 OLFM1 PRPSAP1 KCNK3 TNS1 CDS1 GREM1 TLK2 CNPY2 CEP350 BEX1 PTGIS PTPN13 FASN CNOT7 PRKAR1A PSMD12 RBM38 GALNT14 LUC7L3 MFHAS1 NOL11
ENPP1 POP5 INSM1 SEZ6L2 CCP110 NPTN PRTN3 UTP18 MTF2 DUS1L UTP6 TMCO6 DDX3Y CADPS2 NPLOC4 ARHGAP44 UNG DNAJC12 PAN2 ABCB1 NR4A2 CYP4F3 MRPS7 ZBTB20 AKAP1
SUPT4H1 DNAJA3 C17orf75 PIGN SFTPB MTMR4 TUBG1 TRAPPC8 AQP8 MSL1 TEX2 UBE2Z MMP1 NKX2-1 FOXO4 NFE2L1 FERMT1 MST1 ASCL1 NME1 CPA3 TP63 CBR4 SEPTIN9 HOXA5
RFC5 NR1H3 ASXL2 COA3 GPX3 SIAH2 L1CAM PSMC5 LUM XPO7 HNRNPA2B1 SYNGR2 GOLGA8H PDGFRL NFS1 DIXDC1 ADAMDEC1 ADA RETREG1 OXLD1 MYO1D DENND1B SETD6 WIPF2 CXCL12
EIF4A3 SERPINF1 ISOC1 HMGCS2 SCGB2A1 KRT15 GSTA1 NSF XK ATP6V1B2 RBFA FMO3 RPIA GUSBP3 OGFOD3 TRIP13 CTSZ NPEPPS MFAP4 CLU LRRC59 RGS5 MS4A12 KLHL21 TMEM106C
SRSF1 FGL2 MARCHF8 H2AX SIRT7 ELANE PLEKHJ1 HPGD CTSK ASPSCR1 ROR2 TMED2 BCAP31 HMBS NF1 ELP1 USP14 CLCA1 PGF ABCA5 SI CXCL13 PCGF2 ALDH1A1 PLCXD1
CLGN GALNT7 ALG6 CEACAM7 MALL CALCA MMP9 TEFM LIMA1 CPE CYB5R2 ZNF12 GOLPH3L GPS1 SLC27A6 CRLF3 TCTN1 ZG16 MSX1 SMARCC2 EVA1B OIP5 BPTF PIN1
